Organism: Homo sapiens
Source: Harmonizome dataset Tahoe Therapeutics Tahoe 100M Perturbation Atlas
Set type: drug perturbation
Association: gene-drug perturbation associations by differential expression of gene following drug perturbation
Measurement: gene expression by RNA-seq

Increased expression (100):
- NAMPT (nicotinamide phosphoribosyltransferase)
- EFNA5 (ephrin A5)
- TRIO (trio Rho guanine nucleotide exchange factor)
- CDH11 (cadherin 11)
- EPB41L3 (erythrocyte membrane protein band 4.1 like 3)
- ASPH (aspartate beta-hydroxylase)
- HNRNPU (heterogeneous nuclear ribonucleoprotein U)
- RASSF8 (Ras association domain family member 8)
- PTPN12 (protein tyrosine phosphatase non-receptor type 12)
- ZC3HAV1 (zinc finger CCCH-type containing, antiviral 1)
- FNDC3B (fibronectin type III domain containing 3B)
- ESYT2 (extended synaptotagmin 2)
- SLC39A8 (solute carrier family 39 member 8)
- KMT2C (lysine methyltransferase 2C)
- VIM (vimentin)
- TXNRD1 (thioredoxin reductase 1)
- OGA (O-GlcNAcase)
- PRRC2C (proline rich coiled-coil 2C)
- RPS12 (ribosomal protein S12)
- NEK7 (NIMA related kinase 7)
- ZEB2 (zinc finger E-box binding homeobox 2)
- CDC42BPA (CDC42 binding protein kinase alpha)
- CD109 (CD109 molecule)
- KMT2E (lysine methyltransferase 2E (inactive))
- RTN4 (reticulon 4)
- EIF3A (eukaryotic translation initiation factor 3 subunit A)
- NAP1L1 (nucleosome assembly protein 1 like 1)
- GDA (guanine deaminase)
- SMYD3 (SET and MYND domain containing 3)
- FAM13A (family with sequence similarity 13 member A)
- WDR43 (WD repeat domain 43)
- AGFG1 (ArfGAP with FG repeats 1)
- CARD16 (caspase recruitment domain family member 16)
- ADAMTS6 (ADAM metallopeptidase with thrombospondin type 1 motif 6)
- NPM1 (nucleophosmin 1)
- GRAMD1B (GRAM domain containing 1B)
- SEMA3A (semaphorin 3A)
- PTGR1 (prostaglandin reductase 1)
- GBE1 (1,4-alpha-glucan branching enzyme 1)
- PTEN (phosphatase and tensin homolog)
- ENAH (ENAH actin regulator)
- SPAG9 (sperm associated antigen 9)
- NBAS (NBAS subunit of NRZ tethering complex)
- DGKD (diacylglycerol kinase delta)
- NCKAP1 (NCK associated protein 1)
- MAP4K4 (mitogen-activated protein kinase kinase kinase kinase 4)
- CRIM1 (cysteine rich transmembrane BMP regulator 1)
- HSP90AB1 (heat shock protein 90 alpha family class B member 1)
- TNPO1 (transportin 1)
- LAMB1 (laminin subunit beta 1)
- RPS3 (ribosomal protein S3)
- PTMA (prothymosin alpha)
- PPFIBP1 (PPFIB scaffold protein 1)
- PUM2 (pumilio RNA binding family member 2)
- MYOF (myoferlin)
- MGAT5 (alpha-1,6-mannosylglycoprotein 6-beta-N-acetylglucosaminyltransferase)
- USP3 (ubiquitin specific peptidase 3)
- SERPINB2 (serpin family B member 2)
- SPTBN1 (spectrin beta, non-erythrocytic 1)
- MATR3 (matrin 3)
- ZNF292 (zinc finger protein 292)
- KDM6A (lysine demethylase 6A)
- CTSC (cathepsin C)
- FLNB (filamin B)
- RNF145 (ring finger protein 145)
- COL5A2 (collagen type V alpha 2 chain)
- B4GALT5 (beta-1,4-galactosyltransferase 5)
- ANKRD28 (ankyrin repeat domain 28)
- SRPK2 (SRSF protein kinase 2)
- RAI1 (retinoic acid induced 1)
- DCBLD2 (discoidin, CUB and LCCL domain containing 2)
- ADAM9 (ADAM metallopeptidase domain 9)
- SREK1 (splicing regulatory glutamic acid and lysine rich protein 1)
- PTK2 (protein tyrosine kinase 2)
- ATP13A3 (ATPase 13A3)
- UBA6 (ubiquitin like modifier activating enzyme 6)
- ANXA1 (annexin A1)
- RBM25 (RNA binding motif protein 25)
- LUC7L3 (LUC7 like 3 pre-mRNA splicing factor)
- ANXA2 (annexin A2)
- TCERG1 (transcription elongation regulator 1)
- TAF15 (TATA-box binding protein associated factor 15)
- SLC25A37 (solute carrier family 25 member 37)
- NRCAM (neuronal cell adhesion molecule)
- TNFAIP3 (TNF alpha induced protein 3)
- ZFC3H1 (zinc finger C3H1-type containing)
- CREB5 (cAMP responsive element binding protein 5)
- SET (SET nuclear proto-oncogene)
- TNIP1 (TNFAIP3 interacting protein 1)
- GIGYF2 (GRB10 interacting GYF protein 2)
- NPEPPS (aminopeptidase puromycin sensitive)
- PTBP2 (polypyrimidine tract binding protein 2)
- RBM39 (RNA binding motif protein 39)
- MBNL1 (muscleblind like splicing regulator 1)
- ANP32B (acidic nuclear phosphoprotein 32 family member B)
- BIRC6 (baculoviral IAP repeat containing 6)
- CHD1 (chromodomain helicase DNA binding protein 1)
- IGF2BP3 (insulin like growth factor 2 mRNA binding protein 3)
- ECPAS (Ecm29 proteasome adaptor and scaffold)
- LAMC1 (laminin subunit gamma 1)

Decreased expression (100):
- GAPDH (glyceraldehyde-3-phosphate dehydrogenase)
- CD55 (CD55 molecule (Cromer blood group))
- HSP90B1 (heat shock protein 90 beta family member 1)
- FN1 (fibronectin 1)
- PDE4D (phosphodiesterase 4D)
- ACTG1 (actin gamma 1)
- VCL (vinculin)
- IGFBP3 (insulin like growth factor binding protein 3)
- TM4SF1 (transmembrane 4 L six family member 1)
- PDE3A (phosphodiesterase 3A)
- HSPA5 (heat shock protein family A (Hsp70) member 5)
- PM20D1 (peptidase M20 domain containing 1)
- DPP10 (dipeptidyl peptidase like 10)
- DST (dystonin)
- UBC (ubiquitin C)
- RPS23 (ribosomal protein S23)
- INTS6 (integrator complex subunit 6)
- LOC112694756 (uncharaterized LOC112694756)
- PITPNC1 (phosphatidylinositol transfer protein cytoplasmic 1)
- P4HB (prolyl 4-hydroxylase subunit beta)
- EIF1 (eukaryotic translation initiation factor 1)
- MT2A (metallothionein 2A)
- ATP1B3 (ATPase Na+/K+ transporting subunit beta 3)
- CANX (calnexin)
- TFPI2 (tissue factor pathway inhibitor 2)
- FTL (ferritin light chain)
- ADGRD1 (adhesion G protein-coupled receptor D1)
- PRKN (parkin RBR E3 ubiquitin protein ligase)
- SMOC1 (SPARC related modular calcium binding 1)
- MAML3 (mastermind like transcriptional coactivator 3)
- PLEKHA5 (pleckstrin homology domain containing A5)
- EEF2 (eukaryotic translation elongation factor 2)
- CDH13 (cadherin 13)
- SQSTM1 (sequestosome 1)
- RPLP1 (ribosomal protein lateral stalk subunit P1)
- AUTS2 (activator of transcription and developmental regulator AUTS2)
- S100A10 (S100 calcium binding protein A10)
- LSAMP (limbic system associated membrane protein)
- PABPC1 (poly(A) binding protein cytoplasmic 1)
- RPL34 (ribosomal protein L34)
- CXCL8 (C-X-C motif chemokine ligand 8)
- POTEF (POTE ankyrin domain family member F)
- P3H2 (prolyl 3-hydroxylase 2)
- EGR1 (early growth response 1)
- SMAD2 (SMAD family member 2)
- RPL38 (ribosomal protein L38)
- GLRX (glutaredoxin)
- NDRG1 (N-myc downstream regulated 1)
- RPS15 (ribosomal protein S15)
- RPLP0 (ribosomal protein lateral stalk subunit P0)
- NT5C2 (5'-nucleotidase, cytosolic II)
- ATP5F1B (ATP synthase F1 subunit beta)
- PLCB1 (phospholipase C beta 1)
- ARF1 (ARF GTPase 1)
- PTPRM (protein tyrosine phosphatase receptor type M)
- RPS13 (ribosomal protein S13)
- RPL39 (ribosomal protein L39)
- RPS24 (ribosomal protein S24)
- ADARB2 (adenosine deaminase RNA specific B2 (inactive))
- BTG1 (BTG anti-proliferation factor 1)
- ZSWIM6 (zinc finger SWIM-type containing 6)
- ITPK1 (inositol-tetrakisphosphate 1-kinase)
- RPL8 (ribosomal protein L8)
- FTH1 (ferritin heavy chain 1)
- IER3 (immediate early response 3)
- RPS21 (ribosomal protein S21)
- CREM (cAMP responsive element modulator)
- EXT1 (exostosin glycosyltransferase 1)
- LAMB4 (laminin subunit beta 4)
- RPL31 (ribosomal protein L31)
- RPS27A (ribosomal protein S27a)
- SEC31A (SEC31 homolog A, COPII component)
- RPS29 (ribosomal protein S29)
- PDIA4 (protein disulfide isomerase family A member 4)
- CUX1 (cut like homeobox 1)
- STC1 (stanniocalcin 1)
- RPS11 (ribosomal protein S11)
- RGS2 (regulator of G protein signaling 2)
- PCDH9 (protocadherin 9)
- PHLDA1 (pleckstrin homology like domain family A member 1)
- TBCA (tubulin folding cofactor A)
- MFSD12 (major facilitator superfamily domain containing 12)
- XYLT1 (xylosyltransferase 1)
- ADARB1 (adenosine deaminase RNA specific B1)
- AEBP2 (AE binding protein 2)
- NRXN3 (neurexin 3)
- PPIB (peptidylprolyl isomerase B)
- PTPN14 (protein tyrosine phosphatase non-receptor type 14)
- MT1X (metallothionein 1X)
- RPL28 (ribosomal protein L28)
- RPS20 (ribosomal protein S20)
- SRGN (serglycin)
- CTNND2 (catenin delta 2)
- COL8A1 (collagen type VIII alpha 1 chain)
- PKM (pyruvate kinase M1/2)
- MAP1LC3B (microtubule associated protein 1 light chain 3 beta)
- CADM2 (cell adhesion molecule 2)
- MARCHF1 (membrane associated ring-CH-type finger 1)
- SOX6 (SRY-box transcription factor 6)
- POLR2A (RNA polymerase II subunit A)

Gene set: Ralimetinib dimesylate_NCI-H460
Ralimetinib dimesylate perturbation in NCI-H460 cell line (Tahoe Therapeutics)
